Gene list: YL-62
Species: Homo sapiens
Database: Enrichr library LINCS L1000 Chem Pert Consensus Sigs
Set type: genes differentially expressed after treatment with a drug or compound
Resource: https://maayanlab.cloud/sigcom-lincs/#/Download

Up-regulated or higher (244):
MDK, NUP43, CHRDL1, TSPO, DEGS1, ISG20L2, BIN1, OXA1L, FBLN2, UBE2E3, RHOC, BMP2, SDHAF3, TPM2, ADAM8, ZNF544, RBP1, GMPR, GCH1, BEX3, ZC3HAV1, PER3, MFAP4, MYBPC1, IFI6,
ANKRD11, CENPN, ADGRG2, IL17RB, VNN1, PPFIBP2, FIS1, GPC3, MBP, DEFB1, LTB, ATP6V0D1, EIF1AY, VTCN1, MPHOSPH8, ZNF562, ZNF160, ISG15, CCDC86, SPN, MN1, ALDH3A2, F2RL1, OGN, PDLIM4,
EFNA1, LY6D, PRMT5, ACTG2, DCN, CELF2, CTSK, HSPA2, HMG20B, PMCH, RHOF, FMO2, TMC5, KDM5D, FBXW12, FAM111A, DSC1, CYB5B, ZNF586, POLR2I, HMGCS1, TUBB2A, COLEC12, FBXW2, SCGB2A2,
COL9A2, RUFY2, NSMF, SCGB1D2, STEAP1, MYH11, IKZF1, PRR7, HTN1, ZNF721, GSTM3, FOLR1, RPS4Y1, SPIN1, FKBP11, HSPA8, NQO2, TAOK1, PSMD10, MLPH, ZNF32, ZNF551, COL2A1, TSPAN8, PLEKHA5,
RAB11FIP1, ADD3, IDH1, NPIPB3, KLK3, KLHL21, SERPINB9, MFAP2, IL32, CTH, LTBP3, EIF3F, SRPX, AMDHD2, ISYNA1, ELOVL4, LTA4H, BEX4, FXYD3, FABP5, ECI2, CKB, TBCB, GRSF1, PRELP,
ALDH2, ATP8B1, CXADR, PRKCZ, GNPTAB, ITM2A, SELE, DAPK1, PTGIS, CD99, SLC12A7, CSRP1, SCAF4, GALNT11, IL6R, NPR1, ATP1A2, DES, TNFAIP2, NUTF2, PIP, MYO5C, CFH, MGMT, ZNF652,
MPHOSPH9, USP9Y, CYP3A5, POLR2L, APEX1, RBM4, SLC27A3, ST6GALNAC2, BPHL, EHF, CYP4B1, ILF2, NSG1, BCL11B, UMPS, AUTS2, RLN1, MICAL2, SIRT3, TMEM47, BARD1, SCGB2A1, KCTD12, YBX3, FAM117A,
ELF3, CASP2, IL11RA, VANGL1, FST, DDX3Y, NOSIP, XPNPEP1, ANXA3, BIK, PRKCB, ZNF423, KLK5, PKP3, CBR3, PDGFRL, WFDC2, RBM3, FLG, CRYAB, OAZ1, NKX3-1, KRT19, SYNM, NFATC3,
PGGHG, NAAA, COL1A2, GUCY1A1, TP63, SHCBP1, TARDBP, DNAJA1, PCP4, TMEM63A, CCNB1, GIMAP4, RBP4, HAUS2, GMDS, ZBTB20, EGFL6, ZKSCAN1, GSTT1, LGR5, ADGRG6, SPINT2, CD9, DNTT, EIF5A,
PPP1R13B, SLC25A3, LCK, PYCARD, NOTCH2NLA, CHAC1, ADGRA3, RIPK4, ZNF264, NDN, AKIRIN1, CYBA, NRN1, ALOX5, HPGD, SRSF6, PAGE4, TFPI2, APOL3

Down-regulated or lower (245):
ABCB1, ABCC3, ACAA2, ACOT13, ACSL1, ADAM28, ADAM9, ADAMDEC1, ADCY9, ADD2, ADGRF5, ADGRL4, ADM, AGT, AHR, AHSP, AKR1C1, AKR1C2, AKR1C3, AKT3, ALCAM, ANPEP, AP2B1, APLP2, APOLD1,
AREG, ASPH, ATP8B4, BASP1, BST2, C3, CA12, CA2, CANX, CCDC47, CCN1, CD163, CD36, CD70, CD74, CDC20, CDC42EP3, CDK14, CDK6, CDKN1A, CES1, CETP, CHGB, CHN1, CLIC2,
CLIC4, CNTNAP1, COL15A1, COPS7A, CPB1, CPVL, CTSB, CXCL12, CYP1B1, CYTIP, DLC1, DNAJB4, DNAJC12, DOCK10, DOCK9, DPM3, DRAM1, DST, DUSP5, ECM1, EFR3A, ELL2, ENG, ENPEP, ENPP2,
EPS8, ERLIN2, EVI2A, F13A1, FAP, FLT1, FOSL2, FUT9, G6PD, GALNT10, GATM, GCLC, GLIPR1, GLUL, GOLT1B, GPR183, GREM1, GRIA2, GSTA1, HACD1, HBB, HBD, HBEGF, HERPUD1, HILPDA,
HMOX1, HOXC6, HSPA1A, HUWE1, IGFBP5, INSR, IPO13, IRF8, IRS1, ITGAE, JARID2, JMJD6, KCNJ15, KYNU, LAMB1, LIMA1, LMO2, LOXL2, LPXN, LY86, LYZ, MAGEA3, MAMLD1, MAP4K4, MAP7,
MARCKS, MCF2L, MDFIC, MGLL, MMP1, MRPL33, MS4A3, MT2A, MTDH, MYBL1, MYOF, NDRG1, NGRN, NOTCH3, NR2F1, NR2F2, NT5E, OBSL1, OLFML2A, OLIG2, OPN3, OSBPL10, P2RX5, PAN2, PBX3,
PCDH17, PDE8B, PDGFC, PDK4, PEA15, PF4, PHLDA1, PHLPP1, PIEZO2, PIK3CA, PLAT, PLAU, PLIN2, PLOD2, PLVAP, PLXDC1, PPBP, PSCA, PSMD12, PTRH2, PTX3, RAB13, RAB33A, RAD23A, RAD23B,
RAMP3, RANBP9, RETREG3, RGS1, RGS13, RGS16, RHOBTB3, RNASE2, RRS1, S100A12, S100A7, S100A8, S100A9, S100P, SAMSN1, SASH1, SDC2, SEC14L1, SEC62, SFRP1, SINHCAF, SLC16A2, SLC19A2, SLC22A4, SLC2A5,
SLC30A1, SLC39A8, SLC4A4, SLC75A1, SLC7A5, SMC1A, SMPDL3A, SNTB1, SPINK1, SPRR3, SRGN, STC1, STS, TACSTD2, TAF15, TASOR, TBC1D9, TCN1, TCTA, TGFBR2, TGM2, THBS1, TIMM9, TKT, TLK2,
TM9SF3, TMEM176A, TMEM176B, TMT1A, TNC, TNS3, TPBG, TPM4, TRAM1, TREM1, TRPS1, TSPAN12, TSPAN5, TSPAN7, TVP23B, UST, VCAN, VDR, VEGFA, VEGFC
